Set: Cadmium Acetate-167 mg/kg in Water-Rat-Kidney-3d
Species: Rattus norvegicus
Database: Enrichr library DrugMatrix
Set type: genes differentially expressed in rat or human cells and tissues after a compound
Resource: https://ntp.niehs.nih.gov/drugmatrix/

Up-regulated or higher (325):
Acaa1b, Acadl, Acadm, Acadvl, Acox1, Acta2, Adh1c, Agrn, Ahcy, Alad, Aldh6a1, Amacr, Anapc2, Angel2, Anxa1, Ap2m1, Apoe, Arid2, Arl1, Arl4a, Aspg, Atf3, Atp1b1, Atp5pb, Atp5po,
Baz1b, Bbs2, Bckdhb, Bex3, Bkgd, Bnip3l, Bola1, Bpnt1, Btg2, C17h6orf62-ps1, C1h11orf58, C5h1orf210, Calb1, Calm2, Ccn2, Ccnl1, Cdc50b, Cdo1, Cebpd, Ces1c, Chd1l, Chmp5, Chrac1, Cisd3, Clk4,
Cltc, Cltrn, Cmbl, Cog2, Cops4, Coq7, Cox7a2l, Cox7b, Cpeb4, Cr1l, Crem, Cryab, Crym, Csde1, Ctsh, Ctsl, Cubn, Cwc27, Cx3cl1, Cxcl10, Cyp2e1, Cyp4a8, Dcn, Ddx27, Decr1,
Defb1, Dennd6a, Depp1, Dpp4, Dpyd, Dusp5, Dynll1, Egf, Ehhadh, Eif2s1, Eif3h, Eif4a1, Eif5, Enpep, Ephx2, Erlin1, Etnk1, Exosc4, Ezr, Fahd1, Fahd2a, Fbln5, Fbxw5, Fcgrt, Fgf9,
Fh, Fhl1, Fmc1, Fmo1, Ftcd, Fuca1, G0s2, G6pc1, Gadd45a, Gchfr, Gclc, Gclm, Gk, Glul, Glyatl2, Gnmt, Gnpnat1, Gprc5c, Grpel1, Gss, Gsta2, H1f0, Hadhb, Hdip1, Herpud1,
Hif1a, Hnmt, Hnrnpk, Hpgd, Hsd17b10, Hspa8, Id1, Id2, Igfbp3, Il33, Inmt, Itm2c, Itpa, Itprid2, Ivns1abp, Jade1, Jun, Kansl2, Kat2b, Kdelr2, Kgd4, Kifc1, Klc4, Lamp1, Lamtor1,
Ldha, Ldhb, Lmbrd1, Lrp2, Luc7l2, Manba, Marchf6, Mcm3ap, Mdh1, Mdh2, Mgat4b, Mgst1, Mrpl17, Mrpl32, Mtarc2, Nat8f3, Naxe, Ncbp1, Ndel1, Ndfip1, Ndufa3, Ndufaf8, Ndufv2, Nek7, Nfe2l2,
Nherf1, Nipsnap1, Nit2, Nlgn2, Nme1, Nptn, Nr1h4, Nr3c2, Nudt16l1, Nudt7, Odc1, Paxx, Pbld1, Pccb, Pcf11, Pck1, Pdia3, Pdzk1ip1, Per1, Pgam1, Pnpt1, Pnrc1, Polr2g, Popdc2, Ppp1cb,
Ppp1cc, Ppp1r1a, Ppp1r1b, Ppp2ca, Ppp3r1, Prdx1, Prdx2, Prkci, Prodh1, Prss8, Psma2, Psma5, Psma6, Psmb3, Psmc1, Psmc2, Psmd6, Psme1, Ptcd3, Ptpro, Pttg1ip, Rack1, Rbis, Rbm39, Rbm8a,
Retsat, Rheb, Rida, Rin2, Ripk4, Rnaset2, Rnf128, Rnf139, Rnpep, Rpl12, Rpl13a, Rpl21, Rpl29, Rpl32, Rpl35a, Rpl39, Rpl6, Rpp14, Rps10, Rps15, Rps17, Rps19, Rps20, Rps3a, Rps5,
Rps6, Rps8, Rraga, Samm50, Sar1b, Sdc2, Serping1, Sft2d1, Sik1, Slc22a12, Slc22a7, Slc25a25, Slc25a4, Slc3a1, Slc44a4, Slc6a18, Smad4, Smim7, Snrpel1, Sod1, Sparcl1, Spns1, Spp2, Sptbn1, Srsf5,
Ssb, Stradb, Stt3b, Stx5, Sub1, Sult1c2a, Swi5, Tbca, Tcp1, Tff3, Tfrc, Tgoln2, Thada, Thap4, Thnsl2, Timm23, Timm8a1, Tle5, Tm9sf2, Tmed7, Tmed9, Tmem134, Tmem150a, Tmem252, Tmem50a,
Tmlhe, Tpt1, Trappc2, Trappc6a, Trpm7, Tsc22d1, Tsc22d3, Tspan12, Tst, Txnip, Ubl3, Unc50, Upb1, Uqcrc2, Urod, Use1, Uso1, Usp2, Usp33, Vdac2, Vim, Vps29, Ythdf3, Zfp354a, Zfp36l1

Down-regulated or lower (275):
Aadat, Abca2, Abcb10, Abcc4, Abhd17c, Acaa2, Acat1, Acsm2, Acy1, Acyp1, Adss2, Agtrap, Agxt2, Akr1a1, Akr1b1, Akr7a3, Akt1, Alas2, Alb, Anapc5, Anp32a, Apcs, Arf4, Aspa, Atp2b1,
Atp5f1a, Atp5f1c, Atp5f1d, Atp5mc3, Atp6v0b, Atp6v0e2, Atp6v1a, Atrnl1, Babam1, Banf1, Bckdk, Bri3, Btf3, C18h18orf32, Calm3, Calml4, Camk2n1, Cbs, Ccz1, Cd74, Cdk1, Cela1, Cfl1, Chst10, Cisd1,
Clcn1, Clk2, Clpx, Clta, Cnpy3, Coa5, Comt, Cops9, Cotl1, Crat, Crtap, Csrp1, Cstb, Cxxc5, Cycs, Dcxr, Ddc, Ddx1, Ddx6, Dot1l, Dpp7, Dpys, Dram2, Dus1l, Dusp3,
Dusp7, Eef2, Egln1, Eif3g, Eif4g2, Eln, Epcam, Esd, Espn, Ethe1, Ets2, Fads1, Fam120a, Fbxo9, Folr1, Fth1, Furin, Fxyd2, G3bp2, Gabarap, Gatm, Gbe1, Gc, Gdi2, Glb1,
Gpx3, Gstp1, Gstt3, Gucy1b2, Guk1, Hand1, Hao2, Hcfc1r1, Hdac6, Hk1, Hmgn1, Hmox1, Hsbp1, Hspa5, Hspe1, Ibsp, Igfbp5, Immt, Ip6k1, Irf2bpl, Kank1, Kiaa1191, Krt7, Laptm4b, Larp4b,
Ldhal1, LOC103690178, LOC302085, LOC690109, Ltbp4, Maf, Mbd3, Mcee, Mgat3, Micos10, Mif, Mpc1, Mpp1, Mrfap1, Mrpl16, Mrpl41, Mrps12, Mrps18b, Mrps23, Mrps5, Mrps7, Msmo1, Msrb1, Mxd4, Myh9,
Ndrg1, Ndufa5, Ndufb11, Ndufb8, Nedd4l, Ninj1, Nisch, Nlrp6, Nme2, Nnt, Nptxr, Nrep, Nsmaf, Nudt4, Osgin1, Pabir1, Pacc1, Park7, Parp16, Pecr, Perp, Pfdn1, Pgk1, Phb2, Pklr,
Plac8, Plat, Plau, Plbd2, Plec, Plpp2, Pmm2, Pmvk, Polr2f, Pqbp1, Prc1, Prelid1, Prph, Prr13, Prxl2b, Psat1, Psph, Ptdss1, Ptpa, Ptpn11, Rab11b, Rab29, Rab5if, Rad23b, Rarres2,
Rbbp7, Rbm25l1, Rbp1, Rere, RGD1564906, Rnf10, Rnps1, Rpl23, RT1-Da, Rtl8a, S100a16, S100a4, Sars1, Sc5d, Scnm1, Sdcbp, Sdhd, Secisbp2l, Selenof, Selenop, Sert1, Sertad2, Setd3, Sf3b2, Shisa5,
Slc16a1, Slc22a18, Slc37a4, Slc4a4, Slc6a8, Slc7a12, Smad5, Snrpb, Snw1, Snx3, Snx5, Sod2, Sparc, Spp1, Srxn1, Stat3, Stmn1, Stmp1, Sumo3, Tacr1, Tagln, Tagln2, Tgm2, Tln1, Tmem183a,
Tnfsf12, Tpcn1, Tprg1l, Trim28, Tsc22d4, Tspan3, Tubb4b, Txn1, Tyrobp, Uba2, Ugp2, Uhrf2, Vdac3, Vps25, Wbp2, Wdfy1, Wdr83os, Wsb2, Xylb, Yipf1, Ywhah, Zc3h15-ps3, Zeb1, Zfand6, Zfp638
